# MCF7 TRIAMCINOLONE ACETONIDE 100NM 24H

Organism: Homo sapiens
Source: Enrichr library Sciplex Drug Perturbation Signatures 2025
Set type: genes differentially expressed after treatment with a drug or compound
Resource: https://jaspar.elixir.no/

Up-regulated or higher (498):
AAK1, ABCC1, ABHD2, ABL1, ABTB2, ACIN1, ACLY, ACSF2, ACTR2, ACYP2, ADAM15, ADARB1, ADCY9, AFF3, AGAP1, AGFG1, AGR2, AHCYL1, AHCYL2, AHNAK, AKAP1, AKAP13, ALCAM, ANAPC11, ANK3,
ANKRD11, ANKRD17, ANKRD28, ANKRD50, ANXA2, AP1G1, APBB2, APOLD1, ARFGEF2, ARHGAP24, ARHGAP35, ARHGEF10L, ARHGEF3, ARID4B, ARL15, ARL6IP1, ARPC5L, ARRB1, ASAP1, ASAP3, ASCC1, ASH1L, ASPM, ASTN2, ATG2B,
ATOSA, ATP2A3, ATP8A2, ATP9A, ATXN2, AVL9, BABAM2, BAG3, BATF, BCAS4, BCL2L1, BCL6, BICD1, BMPR1B, BMS1, BUB3, C1QBP, CA2, CALCR, CALML5, CAMKMT, CAPN2, CAPN8, CCDC12, CCND3,
CD59, CDC14A, CDK19, CDYL2, CELF1, CELSR2, CENPF, CHD6, CHFR, CHPT1, CHST11, CHSY1, CKAP2, CLMN, CLTB, CMBL, COBL, COL4A5, COL5A1, COP1, COX7A2L, CPEB4, CPM, CSTPP1, CTNNA1,
CTSD, CUX1, CXCL14, CYRIB, DCTN4, DDX46, DENND4B, DENND4C, DENND5B, DHX16, DIAPH1, DLG5, DNAAF5, DNAJB14, DNAJB6, DNAJC5, DNM1L, DNM2, DOCK1, DOCK4, DOCK5, DPEP2, DSPP, DTNB, ECE1,
EDA, EEA1, EEF1A2, EEF2, EEIG1, EGLN3, EIF5, ELAPOR1, ELF3, ELOF1, ELOVL5, EMCN, EML5, EMP2, ENPP1, EPB41L5, EPC2, ERBB4, ERRFI1, ESYT2, EXOC3, EXOC4, FAM120A, FAR2, FAU,
FBXL20, FBXW11, FGD4, FGF13, FGF18, FIGN, FIS1, FKBP5, FLNB, FLVCR2, FNDC3B, FOSL2, FOXA1, FOXN3, FOXO3, FOXP1, FTH1, GALNT2, GALNT6, GLRA3, GNAS, GNB1, GOLGA4, GPC6, GPHN,
GPRC5A, GREB1, GREB1L, GRINA, GSE1, GUSB, H6PD, HACD2, HDAC8, HDGF, HDLBP, HERC4, HIF1A, HIPK2, HNRNPR, HSPA4, HUWE1, IBTK, IDE, IDH2, IFT122, IL6R, INSR, INTS2, IP6K1,
ITGA6, ITPKC, JAK1, JAK2, JMJD1C, KATNIP, KCMF1, KDM4B, KLF7, KLF9, KLK11, KLRG2, KMT2E, KPNA2, KRT13, KRT16, KRT18, KRT19, KRT8, KTN1, LAMA4, LARGE1, LCOR, LDLRAD3, LGALS3,
LLGL2, LNPK, LOC112694756, LPCAT3, LRIF1, LRRFIP2, LYPD6B, MAFB, MAP3K1, MARCHF5, MARCHF6, MARK2, MARK3, MARK4, MAVS, MAX, MBD4, MCC, MCCC2, MCEE, MEAF6, MICAL2, MIPEP, MLPH, MMAB,
MMP16, MON2, MPHOSPH10, MPRIP, MRFAP1, MROH1, MRTFA, MSI2, MT2A, MTM1, MUSK, MYBL1, MYO1B, MYO1E, MYO5A, MYO5C, MYOF, MYPN, N4BP2L2, NAA35, NAMPT, NAV1, NAV2, NBEAL2, NBPF19,
NCKAP1, NCOA3, NEBL, NEDD4L, NEURL1, NFAT5, NFE2L1, NFIB, NHS, NIPBL, NOS1AP, NPC1, NQO1, NR3C2, NRP1, NTMT1, NUFIP2, NUMB, OFD1, ORAI2, P4HA1, PABPC1, PACS1, PACS2, PACSIN2,
PAPSS2, PCNX1, PCSK6, PDE4C, PDXK, PER1, PHACTR2, PHIP, PIAS3, PIEZO1, PIGU, PIK3R1, PISD, PITPNA, PITRM1, PKIB, PLCB1, PLCXD3, PLEKHA8, PLEKHB2, PLEKHF2, PLPP1, PLXND1, PODXL, PPM1E,
PPM1H, PPP1CB, PPP2R5E, PPP3CA, PRKCE, PRLR, PROC, PRR11, PRR14L, PSCA, PSD3, PSMC6, PSPC1, PTPN11, PTPN12, PTPRJ, PTPRK, PTPRS, R3HDM1, RAB11FIP1, RAB11FIP3, RAB5A, RAPH1, RB1CC1, RBM33,
RBM47, RDX, RERG, RET, RHOD, RHOT1, RHPN2, RNASE12, RNASE3, RNF19A, RORA, RPL26, RPL5, RPL7, RPLP1, RPS14, RPS6, RPS6KA3, RPS6KB1, RRM2B, RSL24D1, RTN4RL1, RUNX1, S100PBP, SAMD12,
SBF2, SCAF11, SCAMP2, SDK1, SEC14L1, SEC23IP, SEC24D, SERBP1, SERF2, SERPINA3, SETD2, SETD5, SFMBT2, SGK3, SGMS1, SH3D19, SHROOM3, SKA2, SLC12A2, SLC26A2, SLC38A1, SLC38A2, SLC41A2, SLC4A8, SLC6A4,
SLC9A1, SLCO3A1, SLF1, SLMAP, SMIM14, SMIM44, SOS2, SPG7, SPSB1, SPTBN1, SREBF2, SRGAP1, SRGAP2, SRGAP2B, SRRM2, SRSF4, ST3GAL4, STARD13, STC1, STK38, STK39, STOM, STXBP5, SULT2B1, SYBU,
SYNGAP1, SYNPO2, SYT12, SYTL2, SYTL4, TAB2, TACSTD2, TBC1D8, TBC1D9, TBCA, TCERG1, TECPR2, TINCR, TJP2, TKT, TLK1, TLN1, TMEM131L, TMEM164, TMEM165, TMEM245, TMEM87A, TNRC6A, TOGARAM1, TOM1L2,
TOP2A, TPD52, TPD52L2, TRAF3, TRAK2, TRAPPC10, TRIM33, TRIM37, TSC22D2, TSC22D3, TTC7A, TUBA1C, TUBD1, TXNRD1, UBE2G2, UBE2H, UGCG, UGDH, ULK2, ULK4, USP32, USP8, VKORC1L1, VMP1, WDR33,
WDR45, WDR59, WDR81, WIPF1, WIPI1, WNK1, WWC3, WWP1, YPEL2, YWHAZ, ZBTB16, ZBTB43, ZCCHC7, ZFHX3, ZFP36L1, ZFP64, ZMYND8, ZNF217, ZNF277, ZNF609, ZNF652, ZNRF1, ZZEF1

Down-regulated or lower (500):
ABAT, ABCC5, ACAP2, ACTN4, ADAMTS19, ADCY1, ADGRV1, ADIPOR2, ADNP, AK1, AKAP9, AMZ1, ANKRD13C, ANKS1B, AOPEP, AP2M1, AP2S1, APOD, APPBP2, APRT, AREG, ARHGAP21, ARIH1, ARMC9, ATF6,
ATF7IP, ATIC, ATP1B1, ATP1B3, ATP6V1G1, ATP8B1, ATRNL1, BAG1, BASP1, BAZ2A, BCAS1, BCAS3, BCL2, BIRC6, BMP7, BMPR2, BPTF, BRCA1, BRD4, BRIP1, BSG, BST2, CACNG4, CALR, CANX,
CBFA2T3, CCDC125, CCDC148, CCDC170, CCND1, CCSER1, CD2AP, CD44, CD63, CDC42BPB, CDCA4, CDK4, CDK6, CDV3, CENPP, CFAP44, CFDP1, CHD4, CHD9, CHEK2, CHMP1A, CKAP5, CLDN3, CLSTN2, CLTC,
CLU, CMIP, CMSS1, CNKSR3, COBLL1, COG5, COX6C, CSE1L, CST3, CTNND2, CYB561, CYP1B1, DAAM1, DAD1, DCDC2, DDX42, DDX6, DIP2A, DIP2C, DLC1, DNA2, DNAAF9, DNAJC1, DNAJC22, DPYD,
DSCAM, DST, DUSP16, EEF2K, EEIG2, EHBP1, EIF2AK1, EIF2AK2, EIF3B, EIF4B, EIF4G3, ELF2, ELP2, EMSY, ENO1, ENOSF1, EPC1, EPCAM, EPN2, EPS15L1, ESR1, ESYT1, EVL, EXOC6, EXT1,
EZH2, EZR, FAM13B, FAM222B, FBP1, FBXW7, FCHSD2, FGF12, FLNA, FNBP4, FOCAD, FRAS1, FREM2, FRMD5, FUS, FUT8, FZR1, GABPB2, GAN, GAPDH, GATA3, GFRA1, GGA2, GLRX3, GNA14,
GNAQ, GNGT1, GRB2, GSK3B, GTF2F2, GTF3C1, H2AX, H3-3B, HACD3, HAT1, HDGFL3, HEATR6, HECTD4, HECW2, HELZ2, HIVEP3, HM13, HMCN1, HMGN1, HNRNPC, HOOK3, HS3ST3A1, HS6ST3, HSP90AA1, HSP90B1,
HSPB1, HSPD1, IDI1, IER3, IFI27, IFI6, IFNAR1, IGDCC3, IGF1R, IGFBP5, IMMP2L, INPP4B, IQANK1, IQCN, IQGAP1, IRS1, ISG15, ITGA2, ITGB4, JARID2, KATNBL1, KCNK6, KDELR2, KIAA1217, KIF21A,
KIF5B, KLHDC3, KPNB1, KRT80, KYNU, LARP1, LDLR, LGALS3BP, LITAF, LMBR1, LMNA, LMNB2, LNPEP, LONRF2, LPCAT1, LPGAT1, LRP1B, LRRC58, LTBP1, LY6E, MACC1, MACF1, MAGI3, MALRD1, MAN2A1,
MAP3K2, MAP3K20, MAP3K4, MAP4, MAP7, MAST4, MB21D2, MECOM, MED12L, MGP, MIS18BP1, MKI67, MREG, MRPL13, MTDH, MTHFD1, MYCBP2, MYH14, MYH9, MYO10, MYO16, MYO9B, MZT2A, NAALADL2, NCAM2,
NCAPD2, NCAPG2, NCOA2, NDUFAF6, NECAB1, NFATC2IP, NIN, NLN, NMD3, NOTCH3, NPAS3, NR2F2, NR6A1, NRBP1, NRCAM, NRIP1, NSD1, NSD2, NT5C2, NT5C3A, NUP153, NUP210, NXNL2, OGA, OPA3,
OS9, PAN3, PARD3, PAWR, PBX1, PBX3, PCED1B, PCLO, PCNT, PDE8A, PDLIM5, PDS5A, PERP, PGR, PHF21A, PI4KA, PIP4K2A, PITPNB, PKP4, PLK2, PLXDC2, PLXNA4, PMEPA1, POLE2, POLR2A,
POTEF, PPDPF, PPIB, PPM1G, PPP1CA, PPP1R13B, PPP4R1, PRAG1, PREX1, PRKCH, PRKCSH, PRKD2, PRKDC, PRPF6, PRRC2B, PRRC2C, PTBP3, PTGES3, PTK2, PTRH2, RAB31, RAB6A, RABGAP1L, RAD18, RAD51B,
RAD9A, RALGPS2, RANBP17, RAP1A, RASSF8, RBL1, RBL2, RC3H1, RCOR1, REEP5, RERE, REV3L, RFC2, RFC3, RFWD3, RGS6, RHOBTB3, RIGI, RLF, RMND1, RMND5B, RNASEK, RNF213, RNF24, RPL11,
RPL30, RPL7A, RPL7L1, RPL8, RPLP2, RPRD2, RPS11, RPS18, RPS28, RPS29, RPS8, RTN3, SACK1B, SACK1H, SAPCD2, SCAI, SCAPER, SCD, SCUBE2, SEC11A, SEC63, SEMA3C, SENP5, SEPTIN9, SERINC1,
SGCG, SHANK2, SHISA9, SHTN1, SIDT1, SIL1, SIPA1L1, SLC12A9, SLC1A5, SLC24A3, SLC25A2, SLC25A21, SLC39A6, SLC44A2, SLC4A10, SLC6A14, SLC7A2, SLC9A7, SMAD3, SMARCC1, SMARCC2, SMC4, SMCHD1, SMYD3, SND1,
SNX6, SPAG9, SPATS2, SPIRE1, SPNS1, SPTAN1, SPTSSB, SREK1, SRPK1, ST6GALNAC2, ST8SIA4, STAT1, STC2, STIL, STK24, SUCO, SULF2, SUPT20H, SURF4, SUSD6, SVIL, SYCP2, SYNE2, SYT1, TACC1,
TAMM41, TANC2, TAOK3, TASP1, TATDN1, TCF7L1, TCF7L2, TEAD1, TENM3, TET2, TET3, TEX14, TFDP2, TFF1, TFF3, TGFB2, THBS1, THRB, THSD4, TIAM1, TMBIM6, TMCC1, TMED10, TMED8, TMEM120B,
TMEM205, TMEM64, TMOD3, TMSB10, TNRC18, TOPBP1, TPM4, TRERF1, TRIM24, TRIM25, TRIOBP, TRIP11, TRIR, TRPS1, TSEN2, TSG101, TTC3, TTLL10, TUBA1A, TUBB, TXNIP, UACA, UBB, UBE2E2, UBE4B,
UBP1, UGGT1, USP11, USP34, VAV3, VPS13A, VSIG10, WASF2, WASHC5, WDHD1, WWC1, WWC2, WWOX, XPO1, XPO6, XYLT1, YWHAE, ZC3H14, ZC3HAV1, ZMYM4, ZNF367, ZNF462, ZNF638, ZRANB3, ZSWIM6
